Organism: Homo sapiens
Source: Enrichr library LINCS L1000 Chem Pert
Set type: genes differentially expressed after treatment with a drug or compound
Resource: https://clue.io/

Up-regulated or higher (155):
ILF2, ITSN1, ALDH7A1, KAZN, IFNGR1, LDAH, NPR1, BZW1, MYCBP2, SYT12, GUF1, AURKA, TMEM106C, TALDO1, KCND3, GATA1, MLEC, LIMCH1, RBCK1, KAZALD1, OR10J1, ACD, ARHGAP19, CDC14A, TANC2,
PTPN21, COPS8, PPCDC, CHAC1, PTPRF, HMGA2, PROM1, DNAJC6, KBTBD11, TXNRD1, KERA, KDM6A, ZNF148, EXOSC4, ZBTB3, MARS1, YME1L1, HUNK, GTF2E2, MAP4K5, SMYD3, TMPRSS3, SRSF11, CAP2, IL16,
ITM2B, AOX1, NR0B2, DCAF11, PATJ, FOXC2, ESR1, NR4A2, CD44, ITGB3, NPTN, OLFML2B, UBQLN2, FBXO7, PTGDR, KDM4A, IL17RC, TBC1D1, CENPS, KCNK5, CCDC30, ZNF768, P2RY2, PPP2R5D, ANKRD12,
COIL, TOX4, CARD10, KIAA0894, PRDM16, CACNG5, DDX31, TAPBPL, ITPR1, KDELR2, PAGR1, IGFALS, CAPN10, GMFB, HLA-DRA, GABRA6, CLCNKB, TCP10L3, HACL2, ADAP1, CASQ1, PDE4DIP, CALM1, KDM5B, CYLD,
KLHL26, DICER1, NRIP3, DYRK2, WASHC3, OR7A5, ADAM17, AASS, DOCK10, HINT1, IL13RA1, PRAMEF11, DAPK2, DTNA, HAVCR1, HMOX1, BCKDHB, TRAM2, NR0B1, PPFIBP2, ATP6V0A1, P2RY14, FGFR3, ANXA11, BRD3OS,
ACAA2, PPIA, CCKBR, RGS10, PDK3, MAP4K1, ABI2, ZNF10, TAF4, ADAMTS7, MATCAP2, NOX1, IDH3A, RFC5, ERO1A, TM9SF1, HUS1, PCNA, RELB, PITPNM1, NRIP2, BMAL1, APMAP, BTF3P11, MAPRE3,
SLC27A3, KLHL11, HSPA1L, PGGT1B, NFKBIB

Down-regulated or lower (138):
IMPG1 BNC2 ARPC4 ZNF451 MPC1 C19orf53 ATP9A DAXX AKR1C1 EIF2D DMAC2L NIBAN1 BAIAP2 ABCC10 EVA1B TP53 ARL3 BGN CPS1 PSME2 FZD7 HPRT1 NPRL3 BABAM2 ETV6
CSNK2A1 STIMATE FYN CHMP1B CABP1 FGFR2 SCARB1 XRCC6 APC2 DNAH17 ARHGDIA STK10 BCAT1 FN1 RPL23AP7 COL6A1 RPS6 GABBR2 DFFA CTNNA1 ARIH2 CHST3 ATXN7L1 AP4E1 CHRNB1
RPP38 BET1 PEBP1 ARPP19 AIF1 CLDN18 DYNLL1 PSME1 CEBPD DHRS2 GAR1 CIB2 RAP1GAP TARBP1 DRAP1 DLD THAP11 MIR9-1HG SQLE TPD52L2 FXR1 GRWD1 CCDC92 CYP17A1 CD69
KCNN2 EPHB1 GREM1 SCP2 KEAP1 RTN2 FGFR1 HSD17B11 GRIN1 STXBP2 CADM1 CPNE6 TSC22D3 RNH1 ASMT IDH2 CENPM CSPG5 JUN PLA2G15 DHX29 CLIC4 GHR CACNA1C CYP1A1
ELK1 CPNE1 ASIC2 ATP2A3 BLCAP MAGEB2 C1QTNF1 SPR PPIG CALM2 DUSP22 PRKCQ C2 CYB5R4 DLK2 GRB10 KDSR DNAH3 GAA DCK CALM3 CTDSPL DHRS12 FIS1 STAMBP
L1CAM CHIC2 APBB2 CSPG4 COPB2 CNTN2 ATP6V0A2 BTC HACD3 SLCO5A1 CNR1 GATA3 ARHGEF2

Gene set: CPC005 A375 24H-calyculin a-10.0
